LJP006 MDAMB231 3H-AZD-5438-1.11
Homo sapiens, Enrichr library LINCS L1000 Chem Pert

Set type: genes differentially expressed after treatment with a drug or compound
Resource: https://clue.io/

Up-regulated or higher (55):
- ATP6V1A (ATPase H+ transporting V1 subunit A)
- HLA-DPB1 (major histocompatibility complex, class II, DP beta 1)
- APLP2 (amyloid beta precursor like protein 2)
- ABCC5 (ATP binding cassette subfamily C member 5)
- ABAT (4-aminobutyrate aminotransferase)
- COXFA4L2 (cytochrome c oxidase hypoxia associated subunit FA4L2)
- PPT1 (palmitoyl-protein thioesterase 1)
- PCSK6 (proprotein convertase subtilisin/kexin type 6)
- NPR3 (natriuretic peptide receptor 3)
- HLA-DQB1 (major histocompatibility complex, class II, DQ beta 1)
- IRF8 (interferon regulatory factor 8)
- FKBP14 (FKBP prolyl isomerase 14)
- EIF5A (eukaryotic translation initiation factor 5A)
- NPTX2 (neuronal pentraxin 2)
- BHLHE40 (basic helix-loop-helix family member e40)
- WASF1 (WASP family member 1)
- IFT57 (intraflagellar transport 57)
- QPCT (glutaminyl-peptide cyclotransferase)
- LTBP3 (latent transforming growth factor beta binding protein 3)
- TIMP3 (TIMP metallopeptidase inhibitor 3)
- SCD (stearoyl-CoA desaturase)
- CD74 (CD74 molecule)
- ZNF589 (zinc finger protein 589)
- CDH1 (cadherin 1)
- GPM6A (glycoprotein M6A)
- POSTN (periostin)
- SNX10 (sorting nexin 10)
- VCAN (versican)
- GSTM3 (glutathione S-transferase mu 3)
- FKBP1B (FKBP prolyl isomerase 1B)
- ECHDC2 (enoyl-CoA hydratase domain containing 2)
- PRSS8 (serine protease 8)
- PAWR (pro-apoptotic WT1 regulator)
- ANXA3 (annexin A3)
- XIST (X inactive specific transcript)
- AEBP1 (AE binding protein 1)
- CA2 (carbonic anhydrase 2)
- KRT7 (keratin 7)
- ITGB2 (integrin subunit beta 2)
- RBP1 (retinol binding protein 1)
- SDC2 (syndecan 2)
- ITGA3 (integrin subunit alpha 3)
- CPE (carboxypeptidase E)
- GPX3 (glutathione peroxidase 3)
- CD24 (CD24 molecule)
- GGT1 (gamma-glutamyltransferase 1)
- KRT8 (keratin 8)
- COTL1 (coactosin like F-actin binding protein 1)
- LYZ (lysozyme)
- TSPAN12 (tetraspanin 12)
- SPINT2 (serine peptidase inhibitor, Kunitz type 2)
- TPD52 (tumor protein D52)
- HLA-DPA1 (major histocompatibility complex, class II, DP alpha 1)
- LPL (lipoprotein lipase)
- COMP (cartilage oligomeric matrix protein)

Down-regulated or lower (77):
ADM, ADRB2, ARID4B, ARL4C, AURKA, AUTS2, BMP4, BTG1, CBR3, CCNE2, CCNF, CDK5R1, CHI3L1, CITED2, CLU, CX3CR1, CXCL11, CYREN, DDX3Y, DKK1, DNAJB1, DUSP2, DYRK2, EIF5, EVI2A,
FADD, FAS, FZD7, GATA3, GATA6, GBP1, GCH1, GIMAP6, GLUL, GMNN, GNAI1, GZMH, HSPA2, IL7R, JADE2, JARID2, JMJD6, JUN, KDM3A, KLF6, KLHL21, LPAR1, LTF, MCL1, METTL18,
MGAT2, MT1X, NFIL3, NKX3-1, NRG1, NUP62, PFKFB3, RAP2B, RARRES1, RBM15, RIN2, RPP38, SAP30, SCGB2A2, SIRT1, SMAD3, SPINK1, SUV39H1, TGFBR3, TGIF1, TOB2, TRDV3, TUBB2A, UAP1, ZBTB16,
ZFP36L2, ZNF200
